LJP005 PC3 24H-torin-2-0.12
Homo sapiens, Enrichr library LINCS L1000 Chem Pert

Set type: genes differentially expressed after treatment with a drug or compound
Resource: https://clue.io/

Up-regulated or higher (79):
- AKR7A2 (aldo-keto reductase family 7 member A2)
- ALDH1A1 (aldehyde dehydrogenase 1 family member A1)
- ANXA4 (annexin A4)
- ASS1 (argininosuccinate synthase 1)
- ATP9A (ATPase phospholipid transporting 9A)
- BHLHE41 (basic helix-loop-helix family member e41)
- C1RL (complement C1r subcomponent like)
- CD55 (CD55 molecule (Cromer blood group))
- CEACAM6 (CEA cell adhesion molecule 6)
- CLU (clusterin)
- COL9A3 (collagen type IX alpha 3 chain)
- CSGALNACT1 (chondroitin sulfate N-acetylgalactosaminyltransferase 1)
- DEPP1 (DEPP autophagy regulator 1)
- DKK3 (dickkopf Wnt signaling pathway inhibitor 3)
- DLK1 (delta like non-canonical Notch ligand 1)
- DSP (desmoplakin)
- DST (dystonin)
- EMP1 (epithelial membrane protein 1)
- FN1 (fibronectin 1)
- GABARAPL1 (GABA type A receptor associated protein like 1)
- GADD45B (growth arrest and DNA damage inducible beta)
- GATA3 (GATA binding protein 3)
- GPNMB (glycoprotein nmb)
- GSN (gelsolin)
- HBP1 (HMG-box transcription factor 1)
- HLA-E (major histocompatibility complex, class I, E)
- IGBP1 (immunoglobulin binding protein 1)
- IRS2 (insulin receptor substrate 2)
- KLF9 (KLF transcription factor 9)
- KRT18 (keratin 18)
- LCN2 (lipocalin 2)
- LDOC1 (LDOC1 regulator of NFKB signaling)
- LGALS3BP (galectin 3 binding protein)
- LGALS8 (galectin 8)
- MAFF (MAF bZIP transcription factor F)
- MGP (matrix Gla protein)
- MKNK1 (MAPK interacting serine/threonine kinase 1)
- MVP (major vault protein)
- MXRA7 (matrix remodeling associated 7)
- MYL9 (myosin light chain 9)
- NEAT1 (nuclear paraspeckle assembly transcript 1)
- NEFM (neurofilament medium chain)
- NOP53 (NOP53 ribosome biogenesis factor)
- NR4A2 (nuclear receptor subfamily 4 group A member 2)
- NUPR1 (nuclear protein 1, transcriptional regulator)
- PCP4 (Purkinje cell protein 4)
- PDK4 (pyruvate dehydrogenase kinase 4)
- PDLIM5 (PDZ and LIM domain 5)
- PEG10 (paternally expressed 10)
- PEG3 (paternally expressed 3)
- PIK3IP1 (phosphoinositide-3-kinase interacting protein 1)
- PRSS2 (serine protease 2)
- PRSS23 (serine protease 23)
- PRUNE2 (prune homolog 2 with BCH domain)
- PTGS2 (prostaglandin-endoperoxide synthase 2)
- RARRES1 (retinoic acid receptor responder 1)
- RND3 (Rho family GTPase 3)
- ROBO1 (roundabout guidance receptor 1)
- S100P (S100 calcium binding protein P)
- SAT1 (spermidine/spermine N1-acetyltransferase 1)
- SELENOP (selenoprotein P)
- SERPINA1 (serpin family A member 1)
- SERPINA3 (serpin family A member 3)
- SORBS2 (sorbin and SH3 domain containing 2)
- SPP1 (secreted phosphoprotein 1)
- SQSTM1 (sequestosome 1)
- ST6GALNAC2 (ST6 N-acetylgalactosaminide alpha-2,6-sialyltransferase 2)
- STMN2 (stathmin 2)
- STON1 (stonin 1)
- SYNM (synemin)
- SYT1 (synaptotagmin 1)
- THBS3 (thrombospondin 3)
- TLR4 (toll like receptor 4)
- TM4SF1 (transmembrane 4 L six family member 1)
- TPD52L1 (TPD52 like 1)
- TPP1 (tripeptidyl peptidase 1)
- TXNIP (thioredoxin interacting protein)
- YPEL5 (yippee like 5)
- ZBTB16 (zinc finger and BTB domain containing 16)

Down-regulated or lower (55):
- ANP32E (acidic nuclear phosphoprotein 32 family member E)
- AURKA (aurora kinase A)
- BNIP3 (BCL2 interacting protein 3)
- BUB1 (BUB1 mitotic checkpoint serine/threonine kinase)
- CA12 (carbonic anhydrase 12)
- CCNA2 (cyclin A2)
- CCNB1 (cyclin B1)
- CDC25A (cell division cycle 25A)
- CDC6 (cell division cycle 6)
- CDKN3 (cyclin dependent kinase inhibitor 3)
- CEP55 (centrosomal protein 55)
- CIT (citron rho-interacting serine/threonine kinase)
- CYB5A (cytochrome b5 type A)
- DBF4 (DBF4-CDC7 kinase regulatory subunit)
- DBI (diazepam binding inhibitor, acyl-CoA binding protein)
- DDIT4 (DNA damage inducible transcript 4)
- ECT2 (epithelial cell transforming 2)
- EIF5 (eukaryotic translation initiation factor 5)
- FEN1 (flap structure-specific endonuclease 1)
- GINS1 (GINS complex subunit 1)
- GINS2 (GINS complex subunit 2)
- HAT1 (histone acetyltransferase 1)
- HBB (hemoglobin subunit beta)
- HSPA14 (heat shock protein family A (Hsp70) member 14)
- JPT1 (Jupiter microtubule associated homolog 1)
- KAZN (kazrin, periplakin interacting protein)
- KRT10 (keratin 10)
- LMNB1 (lamin B1)
- LMNB2 (lamin B2)
- MAD2L1 (mitotic arrest deficient 2 like 1)
- MCM10 (minichromosome maintenance 10 replication initiation factor)
- MYBL2 (MYB proto-oncogene like 2)
- MYCBP (MYC binding protein)
- PBK (PDZ binding kinase)
- PCCB (propionyl-CoA carboxylase subunit beta)
- PHGDH (phosphoglycerate dehydrogenase)
- PI3 (peptidase inhibitor 3)
- PLOD2 (procollagen-lysine,2-oxoglutarate 5-dioxygenase 2)
- POLE2 (DNA polymerase epsilon 2, accessory subunit)
- PPP1R3C (protein phosphatase 1 regulatory subunit 3C)
- PSMG1 (proteasome assembly chaperone 1)
- PTP4A2 (protein tyrosine phosphatase 4A2)
- SCD (stearoyl-CoA desaturase)
- SERPINE2 (serpin family E member 2)
- SFN (stratifin)
- SLC16A3 (solute carrier family 16 member 3)
- SPC25 (SPC25 component of NDC80 kinetochore complex)
- SUV39H1 (SUV39H1 histone lysine methyltransferase)
- TFRC (transferrin receptor)
- TRAPPC3 (trafficking protein particle complex subunit 3)
- TRIP13 (thyroid hormone receptor interactor 13)
- TUBG1 (tubulin gamma 1)
- UBE2S (ubiquitin conjugating enzyme E2 S)
- VCAN (versican)
- VRK1 (VRK serine/threonine kinase 1)
